# Dazmegrel

Organism: Homo sapiens
Source: Enrichr library LINCS L1000 Chem Pert Consensus Sigs
Set type: genes differentially expressed after treatment with a drug or compound
Resource: https://maayanlab.cloud/sigcom-lincs/#/Download

Up-regulated or higher (245):
ABAT, ABHD3, ACO1, ACSL1, ACSL3, ACTR2, ADARB1, ADCY7, ADD3, ADI1, AK4, AKAP12, ALDH1A3, ALDH2, ALG6, ALG8, ANGPT1, ANPEP, ANXA3, APOBEC3B, ARMCX2, ASPM, ATAD2, ATP6V0E2, AUH,
AZGP1, BDNF, CAMP, CAPN1, CASP8, CCK, CCR7, CD59, CDK14, CEMIP, CENPF, CEP170, CES1, CHMP6, CIAO3, CILP, CITED2, CLDN10, CLNS1A, CNTRL, COL4A2, COQ8A, CORO2B, COTL1, CPD,
CREB1, CRISP3, CUX1, CXCL12, CYBA, CYP1B1, DACT1, DAZAP2, DHRS2, DIO1, DLST, DNAJC9, DPYD, DTL, EGF, F3, FAP, FCHSD2, FKBP1A, FOLR1, FRY, FXYD3, FXYD5, FZD2, FZD4,
G0S2, GAP43, GBP2, GCHFR, GHR, GINS2, GLUL, GNAI1, GNG11, GOLGA8A, GOLM1, GRAMD1B, GSTK1, GSTP1, HHEX, HK2, HLA-DPB1, HLA-DQB1, HMMR, HNRNPA0, HP, ID3, IDH1, IFI16, IFITM3,
IFRD2, IGFBP5, IL27RA, IL6, INPP5F, IRS2, JAK1, KCNAB2, KCTD14, KIF14, KIF1B, KLF9, KPNB1, KRT7, KYNU, LASP1, LEPR, LIMA1, LMNB1, LMO2, LMO4, LOX, LPXN, LTF, LXN,
MDFIC, MECOM, MET, MID1IP1, MS4A6A, MSRA, MSRB1, MSRB2, MT1E, MT1F, MT1G, MT1H, MT1HL1, MT2A, MUC1, NAAA, NACC2, NDUFAF1, NEK2, NLK, NMD3, NME4, NOTCH2, NQO1, NR4A2,
NREP, NUSAP1, OLFM1, OXA1L, P2RY13, PAK1, PDAP1, PDE4A, PFKP, PGD, PHYH, PIGB, PIK3CD, PITPNC1, PLIN1, PLOD2, POLR2I, PPP6C, PRC1, PRDX2, PRPS1, PSCA, PSMD5, PTGES, PTGS2,
PTPRN2, PTTG1, PXDN, QDPR, RACGAP1, RAD51AP1, RARRES1, RASGRP1, RBM3, RGS4, RHOB, RIPOR2, RTL8C, RUFY2, S100A11, SELL, SERPINA3, SFRP1, SGK1, SH3BP4, SHCBP1, SLC15A2, SLC17A7, SLC17A9, SLC27A2,
SLC35G2, SLC4A4, SLC6A14, SMYD2, SNAP25, SNX10, SOD2, SORD, SPATS2L, SPTSSA, STAM, STAT1, STC1, STMN1, STXBP6, SV2B, TAGLN2, TCN1, TENT5A, TFF1, TFPI, TGFBI, TGM2, TIMP1, TMEM131L,
TMT1A, TNC, TNFRSF11B, TOP2A, TP53I3, TPK1, TRAPPC3, TRIB2, TRIP6, TSPAN1, TSPAN8, TUBA4A, UBE2C, UBE2E1, UCP2, VTCN1, WFDC2, YWHAH, ZNF106, ZWINT

Down-regulated or lower (248):
ABCA3, ABCB1, ABCG1, ABCG2, ACSL5, ADAMDEC1, ADGRG2, ADGRG6, ADIRF, ADRA2A, AHNAK2, AHR, AKR1B10, AMIGO2, AMOTL2, ANXA13, AQP1, AQP3, ARAP2, AREG, ARHGAP29, ASPN, ATF3, ATP1B3, BAG6,
BCHE, BEX1, BHLHE41, BICRAL, BMP4, BMP6, BPHL, BRD2, C3AR1, CALML3, CARMIL1, CCL20, CCL4, CCL5, CD163, CD36, CDH17, CDR2L, CDYL, CEACAM5, CELSR1, CHRNA3, CHST15, CLEC3B, CLEC5A,
CLU, COLEC12, COXFA4L2, CPA3, CRIP1, CRIP2, CST1, CST7, CSTB, CTSW, CUTA, CXCL14, CXCL3, CYBB, CYP24A1, CYTIP, DACH1, DAXX, DCLK1, DDAH2, DEFA5, DLK1, DNAJC12, DPH2, DUSP8,
E2F2, EFHD1, EML1, ENPP4, EPHX1, EPS8L1, ERG, ESR1, FAR2, FBLN2, FCGBP, FGFR2, FILIP1L, FRMD4B, GAPDH, GASK1B, GATA6, GJA1, GLO1, GNA15, GPNMB, GRB14, GREM1, GRIA2, GTPBP2,
GTPBP8, GUCY1A1, HERC5, HMOX1, HSP90AB1, HSPA13, HSPA1A, HSPA2, ICAM2, IER5, IFI27, IFI6, IGFBP1, IL20RA, IPO13, IRF7, ITM2C, JAG1, JUND, KLF11, KLF4, KLK10, KLK5, KLK6, KLK8,
KRT20, KRT23, KRT8, LAMP3, LAPTM4B, LEFTY1, LGALS3BP, LGALS4, LMNA, LRRC1, LUM, LY6D, MAP7, MATN2, MBP, MEF2C, MFAP2, MFGE8, MFHAS1, MITF, MLF1, MMP1, MMP12, MMP19, MMP7,
MSLN, MTMR11, MTUS1, MYLK, MYO6, NCAM1, NDRG1, NEDD9, NELFE, NELL2, NFKBIE, NNMT, NR1H2, NVL, PAK1IP1, PAN2, PAPSS1, PAPSS2, PCSK6, PDLIM1, PECR, PEG3, PEX6, PHF1, PHLDA1,
PIGT, PKD1, PLAAT3, PLCB3, PLD3, PLEKHA5, PLIN2, PLTP, PMEPA1, PNKP, PNRC1, PRKCH, PRKCQ, PTGER2, PTK7, PTP4A3, PTX3, PUF60, QPCT, RAB11FIP1, RAI2, RAPGEF5, RCAN2, RELB, RGS5,
RIPK4, RNASE1, RNF144A, RNH1, RPP40, RPS4Y1, RRBP1, S100A7, S100A8, S100P, SAMSN1, SCGB2A2, SELE, SHB, SLC12A2, SLC26A3, SLC30A1, SPINK2, SPP1, SQSTM1, SRC, STAB1, SYNM, TAP1, TAPBP,
TBX3, TDG, TDP2, TEAD3, THBD, THBS1, TKTL1, TLE4, TNNT1, TOX3, TPD52, TUBB2A, TYROBP, TYRP1, UPP1, USP25, VCAM1, VEGFA, VNN1, VSIG4, VWF, WDR46, WT1
